Organism: Homo sapiens
Source: Enrichr library HDSigDB Human 2021
Set type: gene signatures collected for Huntington's disease research
Resource: https://www.hdinhd.org/

Genes (531):
ABHD12, ABHD16A, ABHD8, ABI3, ACAA1, ACADS, ACBD6, ACD, ACOT8, ADAP1, ADIPOR1, ADRB1, ADRM1, AFG2B, AGAP3, AKT1, AKT1S1, ALDH16A1, ALDH2, ALKBH4, ALKBH6, AMN, ANGPTL6, ANKRD34A, AP2S1,
APLP1, APOE, ARF5, ARFGAP1, ARHGAP45, ARHGAP9, ARHGDIA, ARL2, ARMC5, ARX, ASB6, ASPHD1, ATF5, ATN1, ATP13A2, ATP5F1D, ATP5MC2, ATP6V0C, ATP6V0E1, AUP1, B4GALNT1, BBC3, BBLN, BCKDHA, BLOC1S4,
BOLA1, BORCS6, BRSK1, BTBD17, BTBD2, C1QA, C1QB, C1QC, C1QTNF4, CACTIN, CARMIL2, CASKIN1, CAVIN3, CBARP, CCDC124, CCDC61, CCDC85B, CCDC92, CCND3, CD14, CDC37, CDH22, CDK2AP2, CDKN1C, CEBPB,
CENPB, CHADL, CHCHD10, CHMP1A, CHPF, CHST2, CHST7, CLASRP, CLTA, CNIH2, COA6, COL9A2, COMT, COMTD1, COTL1, COX5B, COX6A1, COX8A, CRLF2, CRYBB1, CTBP1, CTSD, CTU2, CUTA, CXCL14,
CYBA, DACT2, DACT3, DAD1, DAXX, DAZAP1, DBX2, DCPS, DDAH2, DDRGK1, DDX54, DEF6, DEXI, DMAC1, DMRTA2, DMWD, DOHH, DPAGT1, DPM3, DRAP1, DTX1, DUS3L, DXO, EFCAB15P, EGLN2,
EHD1, EHMT2, EIF2B4, EIF3J, EIF4H, ELOB, EMC10, EMC6, EME2, EMID1, ENDOG, ENOPH1, EPN1, EVA1B, EXOSC4, EXOSC5, EXOSC7, FAM171A2, FAM174A, FAM181B, FAM43B, FAM53A, FASTKD4, FAU, FBLL1,
FBXL15, FBXO2, FBXO31, FCER1G, FDX1, FDX2, FEM1A, FIZ1, FJX1, FKRP, FOXO6, FRS3, FSCN1, FSD1, FTL, GADD45B, GADD45G, GADD45GIP1, GALK1, GALT, GAS2L1, GGA1, GIPC1, GNG13, GNG5,
GNG5B, GPN2, GPR135, GPR27, GPR62, GPS2, GPX4, GTF2F1, GTPBP3, GTPBP6, H1-10, H2AC4, H2AC8, H2AJ, H2AX, H2BC5, HEXA, HEXIM1, HGH1, HIC1, HIKESHI, HMG20B, HSPBP1, IFFO1, IGFBP7,
IGSF8, IL17D, IL4I1, INO80B, IRF2BP1, IRF2BPL, IRF3, JAGN1, JOSD2, JUND, KCNMB4, KEAP1, KIFC2, KLC3, KLK8, KRTCAP2, LEMD2, LRFN3, LRFN4, LRP10, LRP3, LRRC24, LRRC4B, LRRC73, LSM4,
LXN, LYPLA2, MAD2L2, MAP2K2, MAP3K10, MARCHF9, MATK, MATN4, MAZ, MCRIP2, MED16, MED25, METRN, MIER2, MIF, MOAP1, MON1A, MOSPD3, MPC1, MPST, MRM2, MRPL14, MRPL34, MRPL38, MRPL4,
MRPL43, MRPL57, MRPS12, MSX1, MTA1, MTLN, MYDGF, MYG1, MYPOP, NAA80, NABP2, NAGPA, NCKAP5L, NDUFAF8, NDUFB2, NDUFS7, NFKBIB, NFKBIL1, NKX2-1, NKX6-2, NLGN2, NOP53, NOSIP, NPEPL1, NPTXR,
NR1H2, NR2F6, NRTN, NRXN2, NTN3, NUDC, NUMBL, NYAP1, OGFR, OLIG1, ORAI1, OSGEP, OST4, OXLD1, PAK4, PALM, PARD6A, PAXX, PCBP1, PCBP4, PCSK1N, PDCD2L, PDGFA, PEF1, PEX14,
PEX6, PFN1, PGLS, PGP, PGS1, PHETA1, PICK1, PIGY, PIK3R2, PINK1, PITPNM1, PLA2G15, PLPP7, PLPPR3, PNKP, POLD1, POLD2, POLR2C, POLR2F, POLR3D, POLR3H, POMC, POMGNT2, POP7, PPAN,
PPAN-P2RY11, PPDPF, PPP1R14A, PPP1R35, PRR7, PRRT1, PSMD3, PSMG1, PTGER1, PTMA, PTOV1, PTP4A3, PUF60, PURA, PUSL1, PXN, PYCR2, R3HDM4, RAB1B, RAB1C, RAB5C, RAB8A, RABAC1, RBFA, RBM42,
RELL2, REX1BD, RHOB, RNF126, RNF208, RNF215, RNPEPL1, ROMO1, RPL10A, RPL12, RPL19, RPL36, RPL7A, RPLP1, RPLP2, RPP25, RPRML, RPS10, RPS16, RPS19BP1, RPS2, RPS29, RPUSD3, RRP36, RRS1,
RSPH3, RTKN, RTN2, RUVBL2, SAC3D1, SARS2, SCAF1, SCAMP3, SCAMP4, SCAND1, SCARF2, SEC61B, SELENOM, SELPLG, SEMA3F, SF3A2, SF3B5, SGSM3, SGTA, SH3GLB2, SHISA8, SIRT6, SLC18A3, SLC25A10, SLC25A29,
SLC2A8, SLC32A1, SLC35A2, SLC61A1, SNORC, SNRPA, SNRPC, SNRPF, SNTA1, SNX15, SNX20, SOD3, SP9, SPACDR, SPHK2, SST, STK11, STK16, STK25, STUB1, SUMO2, SYS1, SYT3, TALDO1, TBC1D10B,
TBCC, TCF3, TESK1, TEX264, TFE3, TFPT, TGFB1, THA1P, THAP7, THOP1, TIMM13, TIMM23, TIMM23B, TLE5, TMBIM6, TMCC2, TMEM115, TMEM119, TMEM121, TMEM134, TMEM150B, TMEM151A, TMEM158, TMEM160, TMEM161A,
TMEM179, TMEM223, TMEM234, TMEM240, TMEM250, TMEM37, TNK2, TOMM40, TPGS1, TPT1, TPT1P8, TRABD, TRAPPC6A, TREM2, TRIM41, TRIM47, TRIM8, TRIR, TRMT112, TRPT1, TSEN54, TSLIG3C, TSPO, TSSC4, TSSK6,
TTC32, TTC9B, TYROBP, TYSND1, UBE2J2, UBXN1, UBXN6, UFSP1, UNC50, UNC5A, UNC93B1, UQCRQ, URGCP, USF2, VASP, VEGFB, VKORC1, VPS51, VPS72, VSTM2B, VSTM2L, WBP1, WBP2, WDR18, XRCC1,
YDJC, YEATS4, YIF1B, YIPF3, YPEL3, ZBTB45, ZC3H10, ZDHHC1, ZFAND3, ZFYVE21, ZNF205, ZNF219, ZNF341, ZNF362, ZNF428, ZNF444, ZNF503, ZNF524, ZNF575, ZNF579, ZNF622, ZNF628, ZNF689, ZNF703, ZNF746,
ZNF771, ZNF775, ZNF777, ZNF787, ZNF865, ZNRD2

Set: Striatum RNA M5 Module (Green) PMID26900923
Study: PMID:26900923
